Organism: Homo sapiens
Source: Harmonizome dataset Tahoe Therapeutics Tahoe 100M Perturbation Atlas
Set type: drug perturbation
Association: gene-drug perturbation associations by differential expression of gene following drug perturbation
Measurement: gene expression by RNA-seq

Increased expression (100):
GPC6, RPL35A, P3H2, VCL, EXT1, NDRG1, RTN4, SF3B1, CRIM1, YWHAZ, EIF4H, RABGEF1, GPRC5A, CLTC, CMIP, NRIP1, PBX1, ANKRD33B, PAX8, CSF1, PALM2AKAP2, PTPRJ, UGCG, TRIO, SLC39A14,
RAB2A, RNF216, KPNB1, ZFP36L1, ARHGAP26, DENND2B, AP2B1, EFHD2, RRBP1, AP1G1, TLE4, UBAP1, MYO1E, LMNA, PLEC, TNS3, ABTB2, FRMD5, ABL2, TGFB2, BLZF1, BIRC6, SLC35F3, ANXA2, RBM39,
PRRC2C, WWC1, PPP1R15B, RPLP1, RNF213, HM13, NOCT, CAVIN1, HPCAL1, ZNF207, ACTN4, USP36, SLC7A5, FOXO3, LOC112694756, SRGAP1, DLG1, TUFT1, AGAP1, FKBP10, CHST11, ADM, SMAD3, SURF4, ACTG1,
RAB18, EIF1, CLIP2, TRA2B, ARRDC3, ADAM17, HNRNPD, MSR1, SRRM2, SHB, SLC6A6, LOXL2, TMBIM6, MBD5, PSME4, EML4, PGM3, NAP1L4, RNF220, PABPC1, TJP1, JAK1, VDAC1, GFPT1, ARHGAP17

Decreased expression (100):
ASPH, VIM, TMSB10, RPS27A, UBC, HSP90B1, B2M, HSP90AB1, HSPA5, SERPINE1, APP, NPM1, NAMPT, JUN, CANX, CD44, AHNAK, CCL2, CP, ARL6IP1, SOD2, PDIA4, GAPDH, P4HB, SCD,
SPDYA, PDIA6, TPM3, EIF4A1, RPL23, SLC5A3, CALM2, MT2A, EHBP1, NAP1L1, CTNNA1, MYL6, LDHA, CALR, ENO1, PARP14, PTMA, RAD21, MKLN1, CA12, MAP1B, SET, POTEF, TLN1, CCT5,
TFPI, PKM, EPRS1, ANP32B, TOP2A, OAS3, YWHAE, SLC7A11, ATRX, EEF2, FUS, TPM1, CALU, SOD1, ZC3HAV1, S100A6, SQLE, CXCL8, PRKDC, PPP1R15A, VCAN, EIF4A2, CERS2, VEGFA, NFE2L1,
FTH1, IFIT3, GPX3, FAM107B, TUSC3, P4HA2, TFPI2, GARS1, XRCC6, HNRNPM, AARS1, TANC2, RIGI, ACSL4, HLA-E, DPYSL3, HSD17B12, MRFAP1, RPL4, SAMD9, UGDH, ITGA2, G0S2, RPL26, DNAJC5

Gene set: Berbamine (dihydrochloride)_A498
Berbamine (dihydrochloride) perturbation in A498 cell line (Tahoe Therapeutics)
